Organism: Homo sapiens
Source: DSigDB
Evidence: expression signature from Connectivity Map microarrays

Down in HL60 cells (3):
TFAP2A, POLH, ABO

Compound: trapidil
